Set: CPC006 NOMO1 6H-BRD-K64642496-40.0
Species: Homo sapiens
Database: Enrichr library LINCS L1000 Chem Pert
Set type: genes differentially expressed after treatment with a drug or compound
Resource: https://clue.io/

Up-regulated or higher (119):
- NFIB (nuclear factor I B)
- JMJD7 (jumonji domain containing 7)
- ACOX1 (acyl-CoA oxidase 1)
- TM4SF1 (transmembrane 4 L six family member 1)
- GABBR2 (gamma-aminobutyric acid type B receptor subunit 2)
- MEAK7 (MTOR associated protein MEAK7)
- NUDT21 (nudix hydrolase 21)
- PRPF18 (pre-mRNA processing factor 18)
- IBTK (inhibitor of Bruton tyrosine kinase)
- TBC1D1 (TBC1 domain family member 1)
- DTNA (dystrobrevin alpha)
- IL17RC (interleukin 17 receptor C)
- PTMA (prothymosin alpha)
- ID4 (inhibitor of DNA binding 4)
- PTPN22 (protein tyrosine phosphatase non-receptor type 22)
- MPP3 (MAGUK p55 scaffold protein 3)
- PPFIBP2 (PPFIB scaffold protein 2)
- CSGALNACT2 (chondroitin sulfate N-acetylgalactosaminyltransferase 2)
- PLPBP (pyridoxal phosphate binding protein)
- LILRB3 (leukocyte immunoglobulin like receptor B3)
- BTK (Bruton tyrosine kinase)
- NPHP4 (nephrocystin 4)
- RFC5 (replication factor C subunit 5)
- HMOX1 (heme oxygenase 1)
- ATXN2L (ataxin 2 like)
- SULT1E1 (sulfotransferase family 1E member 1)
- ABCC3 (ATP binding cassette subfamily C member 3)
- KLHL20 (kelch like family member 20)
- UBOX5 (U-box domain containing 5)
- KIAA0509
- LAMP2 (lysosome associated membrane protein 2)
- NRXN2 (neurexin 2)
- ANXA2P2 (annexin A2 pseudogene 2)
- CEP72 (centrosomal protein 72)
- B9D2 (B9 domain containing 2)
- NRG1 (neuregulin 1)
- NAV2 (neuron navigator 2)
- KAT2B (lysine acetyltransferase 2B)
- KAT8 (lysine acetyltransferase 8)
- CCKAR (cholecystokinin A receptor)
- SLC27A3 (solute carrier family 27 member 3)
- ACAA2 (acetyl-CoA acyltransferase 2)
- HNRNPA3 (heterogeneous nuclear ribonucleoprotein A3)
- PPIA (peptidylprolyl isomerase A)
- KDM6A (lysine demethylase 6A)
- PRKCI (protein kinase C iota)
- IGF2R (insulin like growth factor 2 receptor)
- HUNK (hormonally up-regulated Neu-associated kinase)
- SYNRG (synergin gamma)
- ANXA2P1 (annexin A2 pseudogene 1)
- DLEC1 (DLEC1 cilia and flagella associated protein)
- FGFR4 (fibroblast growth factor receptor 4)
- MAP7 (microtubule associated protein 7)
- BRD3OS (BRD3 opposite strand)
- TBX10 (T-box transcription factor 10)
- CTNNAL1 (catenin alpha like 1)
- ADARB1 (adenosine deaminase RNA specific B1)
- ZFAND5 (zinc finger AN1-type containing 5)
- ANK2 (ankyrin 2)
- IPPK (inositol-pentakisphosphate 2-kinase)
- AKTIP (AKT interacting protein)
- ERBIN (erbb2 interacting protein)
- TM2D3 (TM2 domain containing 3)
- TMPRSS3 (transmembrane serine protease 3)
- JUN (Jun proto-oncogene, AP-1 transcription factor subunit)
- IER3IP1 (immediate early response 3 interacting protein 1)
- CXCR4 (C-X-C motif chemokine receptor 4)
- KCNA3 (potassium voltage-gated channel subfamily A member 3)
- HAVCR1 (hepatitis A virus cellular receptor 1)
- CYP2E1 (cytochrome P450 family 2 subfamily E member 1)
- CYP2A7P1 (cytochrome P450 family 2 subfamily A member 7 pseudogene 1)
- FFAR2 (free fatty acid receptor 2)
- COX7B (cytochrome c oxidase subunit 7B)
- ANK1 (ankyrin 1)
- DDX28 (DEAD-box helicase 28)
- MACO1 (macoilin 1)
- PPP1CC (protein phosphatase 1 catalytic subunit gamma)
- ATF5 (activating transcription factor 5)
- VEGFA (vascular endothelial growth factor A)
- PRR14 (proline rich 14)
- NPM1 (nucleophosmin 1)
- SNX7 (sorting nexin 7)
- TAF1D (TATA-box binding protein associated factor, RNA polymerase I subunit D)
- OGT (O-linked N-acetylglucosamine (GlcNAc) transferase)
- HBB (hemoglobin subunit beta)
- ANAPC5 (anaphase promoting complex subunit 5)
- ASAP2 (ArfGAP with SH3 domain, ankyrin repeat and PH domain 2)
- LIMCH1 (LIM and calponin homology domains 1)
- RASA1 (RAS p21 protein activator 1)
- ARHGAP28 (Rho GTPase activating protein 28)
- NR3C1 (nuclear receptor subfamily 3 group C member 1)
- KDM4A (lysine demethylase 4A)
- NRIP3 (nuclear receptor interacting protein 3)
- CEP76 (centrosomal protein 76)
- IL22RA1 (interleukin 22 receptor subunit alpha 1)
- IFNW1 (interferon omega 1)
- COPZ1 (coat protein complex I subunit zeta 1)
- DTX2 (deltex E3 ubiquitin ligase 2)
- DCAF11 (DDB1 and CUL4 associated factor 11)
- ZWINT (ZW10 interacting kinetochore protein)
- HUS1 (HUS1 checkpoint clamp component)
- TCF12 (transcription factor 12)
- IMPDH1 (inosine monophosphate dehydrogenase 1)
- GABPB1 (GA binding protein transcription factor subunit beta 1)
- COX7A2 (cytochrome c oxidase subunit 7A2)
- TAFAZZIN (tafazzin, phospholipid-lysophospholipid transacylase)
- KCND3 (potassium voltage-gated channel subfamily D member 3)
- SYTL2 (synaptotagmin like 2)
- NOX4 (NADPH oxidase 4)
- PPP2R5D (protein phosphatase 2 regulatory subunit B'delta)
- ITGB5 (integrin subunit beta 5)
- ITGA4 (integrin subunit alpha 4)
- MCTP1 (multiple C2 and transmembrane domain containing 1)
- COL4A3 (collagen type IV alpha 3 chain)
- MAGI1 (membrane associated guanylate kinase, WW and PDZ domain containing 1)
- HMBS (hydroxymethylbilane synthase)
- DUSP6 (dual specificity phosphatase 6)
- ID3 (inhibitor of DNA binding 3)
- NOS2 (nitric oxide synthase 2)

Down-regulated or lower (68):
ELK4, ACAT1, HFE, NPBWR2, DHRS2, ASB4, ELOVL6, CRY1, TSPAN6, CNOT4, DAG1, CHEK2, CES2, CAST, ADH7, ATF6, BUB1, CAPRIN1, AHNAK, CD69, CREBBP, B4GALT1, CEP83, PMP22, VCAN,
APOBR, APOC4, IER3, CNTN2, CRY2, HCG4B, FAM222B, ATXN7L1, XBP1, NPEPL1, CNTN5, GNG11, COL19A1, GPX1, SMNDC1, HDLBP, PNLIPRP2, ANO2, RAB27A, RAB21, UTP25, FEZ2, ASH1L, ICAM3, FBXW7,
ERG28, RARB, CCHCR1, CHD3, BRCA2, AIMP2, EPHX2, HIKESHI, ANO10, AP3S2, C2orf72, CAPN1, GP2, CENPC, CRTC3, EML3, BCAN, CD24
